Organism: Homo sapiens
Source: Enrichr library LINCS L1000 Chem Pert
Set type: genes differentially expressed after treatment with a drug or compound
Resource: https://clue.io/

Up-regulated or higher (153):
ANKRD12, AMDHD2, AMMECR1, NABP1, CNTNAP2, SMC1A, CLN3, ARHGAP35, IL27RA, GPR22, SLC22A5, ATP11A, GRID2, CAPZA2, SNCA, ERLIN1, ARIH1, CD81, DDX28, NAV2, CDC45, CYLD, SNAPC3, CDH3, APBA1,
SRC, CD24, PLXNA1, RBM15B, PPIA, SSTR3, CASP1, DBH, ADRA2A, ASRGL1, ABCA1, SYNGR3, EHD3, FOXC2, DMWD, STXBP2, COQ8A, HEMK1, CHRNG, AOX1, ACTG1, CAV2, JPT2, EN1, MAIP1,
PODXL, DNAH9, ATG9A, ADRA2B, ALG12, CEP76, SLC22A1, HLTF, STX1A, APOE, DYNC2LI1, ASB4, ERC2, UBE2C, PHC1, EP300, RPAIN, CPN2, FDFT1, PKP3, SPPL2B, FAM107A, LSM14A, CTF1, NOTCH1,
CDHR1, PPARG, SLC27A3, MARS1, SQLE, HNF4G, BOP1, DDIT4, CCR9, RAC2, SYNRG, PPFIBP2, FAM149B1, IL17RC, GNAT1, SRGN, SPINK2, CYP2J2, ANKRA2, BRD3OS, FBXL12, CD40, ADH5, IFI44L, CREB3L1,
CCDC59, HEBP1, JUN, SH3BP5, CDC40, TFEB, C1orf35, RFX1, ARHGAP33, PLXDC1, ARHGEF3, C1QA, CACYBP, IL22RA1, DCAF10, C2CD5, SLC25A1, SLC30A10, ERGIC3, CREB1, CCL25, CNOT3, CYP51A1, SLC3A2, RFPL2,
CASKIN2, CACNA1D, CARMIL1, PRCP, MNAT1, C5, HLF, MVB12B, UBQLN2, TRIM13, TRPM3, CACNG5, B9D2, RPL18, GATA4, C11orf71, CREM, CLEC11A, EPOR, PLP1, BNC2, CNOT8, ACSBG1, BMP10, TCERG1,
RNASEH2A, POLR3F, AMIGO2

Down-regulated or lower (46):
CALM1, CAPN9, BDH2, MAPKAPK2, NFIL3, IL16, SMNDC1, CTTN, ATXN7L1, NR0B2, FBN2, EED, BAZ2A, UBE2J1, CYP2A7, DDB2, RECK, CCL22, ADRB3, ARPC3, AP3S2, IFNA2, RASGRF1, NMRK1, COPB2,
CYP1A1, EFCAB14, ITSN1, ATP5MJ, TLE1, NR0B1, FLJ11292, CASQ2, IDH2, DNAJB1, GABPB1, CA5BP1, DHRS2, NOL3, CDKN2A, ADRA1A, ADK, SLC25A14, DCAF16, GTF2E2, CEP57

Gene set: CPC006 NCIH508 6H-imd 0354-10.0
